# GSE155695,GSE155696 1 V 0 ACETAMINOPHEN MOUSE

Organism: Mus musculus
Source: Enrichr library RummaGEO DrugPerturbations 2025
Set type: genes differentially expressed after treatment with a drug or compound
Resource: https://rummageo.com/

Up-regulated or higher (793):
Abca2, Abcb11, Abcb8, Abcf3, Abhd11, Abhd17c, Acaa1a, Acad8, Acap3, Acd, Acer2, Acp2, Acsl5, Actn4, Actr1a, Adamts19, Adap2, Adnp, Adprs, Adra1b, Adrm1, Aff2, Afg2b, Aggf1, Agmat,
Agpat2, Agrn, Ahsa1, Aldh1a3, Aldh1l2, Aldh9a1, Alg3, Alkbh3, Alpl, Als2cl, Ampd2, Angptl8, Ankhd1, Ankmy1, Anks3, Anxa6, Ap2a2, Ap3b2, Ap3d1, Aqp8, Aqr, Arfip2, Arhgap24, Arhgef1, Arl10,
Arrb2, Asb6, Asl, Aspscr1, Atf5, Atoh8, Atp2a2, Atp2b2, Atp6v0d1, Babam1, Bag3, Bcs1l, Bdh2, Bend6, Bet1l, Bloc1s1, Bmal1, Bola1, Btc, Bud23, C1ql3, C1qtnf12, Ca11, Ca14, Camta2,
Capn15, Caps2, Casc3, Catsperg2, Cbfa2t3, Ccdc137, Ccl27a, Ccnf, Cd151, Cd27, Cd46, Cdc16, Cdcp1, Cdhr5, Cdk16, Cdk2ap2, Cdkal1, Cdkl5, Cebpz, Celsr1, Cenpv, Cept1, Cers4, Cfap157, Cfap418,
Cfap61, Chchd1, Chchd4, Chka, Chpf2, Chrd, Churc1, Cinp, CIST1, Clcn6, Cldn1, Clic1, Clock, Clptm1, Clvs1, Cmpk2, Cntf, Coa8, Coch, Col5a3, Cops3, Cops7a, Coro1c, Coro7, Cpox,
Cpt2, Cracd, Crlf3, Cry1, Cryl1, Crym, Csad, Cstf1, Cstf2, Ctnnb1, Ctxn1, Cul9, Cyp19a1, Cyp20a1, Cys1, Cyth4, Dalrd3, Dapk2, Ddc, Ddx18, Ddx24, Ddx55, Def8, Dennd2b, Dennd3,
Desi2, Dexi, Dhx30, Dis3l, Dmrta1, Dmtn, Dnaja1, Dnajb4, Dnajc22, Dnajc5, Dner, Dnmt3b, Dolpp1, Gpt, Dph5, Dpm3, Dus1l, Dus2, Dus3l, Dus4l, Dvl2, Dync2i2, E2f2, E2f5, Ece1,
Ech1, Echdc2, Ecm1, Ect2l, Eef1akmt3, Eef2k, Efnb1, Eif2b1, Eif5a, Eipr1, Ell, Elmod3, Eme2, Emg1, Enpp6, Ephx1, Epn1, Ergic2, Esf1, Esrp2, Esrra, Ethe1, Etnppl, Exosc1, Extl1,
Faah, Fah, Fam131c, Fam133b, Fam135a, Fam151a, Fam20a, Fam219b, Fam220a, Fance, Farsa, Faxdc2, Fbxl12, Fbxo9, Fbxw2, Fbxw5, Fbxw9, Fgl1, Fkbp14, Fndc4, Fra10ac1, Frmd4a, Fsaf1, Fto, G0s2,
G6pc2, Gaa, Gadd45gip1, Gale, Ganab, Gart, Gata6, Gbe1, Gbf1, Gcgr, Gclc, Gdap2, Gemin2, Gemin6, Gfod2, Ggcx, Ggt6, Gimap8, Git2, Gla, Gls2, Glud1, Glyctk, Gm2a, Gnmt,
Gosr2, Gpam, Gpatch11, Gpatch4, Gpr137b, Grina, Grk1, Gss, Gtf2f1, Gtf3c2, H3c13, Haao, Hagh, Hal, Haus5, Hdac10, Hdac6, Hdhd3, Helz2, Hes6, Hgfac, Hgs, Hgsnat, Hibch, Hilpda,
Hirip3, Hjv, Hmg20b, Hmox1, Hps1, Hsd17b13, Hsd17b6, Hsd17b8, Hsd3b7, Hsdl2, Hsf1, Hsh2d, Hsp90aa1, Hsp90ab1, Hspa8, Htatip2, Hus1, Id1, Ifi35, Ifitm5, Ifngr2, Imp3, Igflr1, Ikbke, Il4ra,
Ing3, Inmt, Insc, Ints5, Ipo4, Ipo5, Iqgap1, Irak2, Irf3, Itih1, Itih3, Jup, Kalrn, Kank3, Kat2a, Katnb1, Kcnq1, Kctd17, Kctd18, Kctd3, Khk, Klc1, Kmt2b, Kmt5a, Kras,
Krt10, Krt8, Kxd1, Kyat1, Large1, Las1l, Ldlr, Leap2, Lenep, Lgals9, Lhfpl5, Lime1, Limk2, Lipa, Lipg, Lipt1, Litaf, Llgl2, Lmnb2, Lonp1, Lpcat3, Sap25, Lrfn3, Lrrc45, Lsg1,
Lsm3, Lsm7, Lta4h, Ltap1, Lurap1, Lyrm1, Lzts2, Madd, Maob, Map2k3, Map2k7, Gck, Gckr, Mapk12, Mapk15, Mapk8ip3, Marveld1, Mast3, Mat2a, Mavs, Mbd3, Mcrip2, Med19, Med31, Meis3,
Mettl26, METTL2A, Mfsd2a, Mfsd8, Mical2, Mid1ip1, Mif4gd, Miga2, Mix23, Mkrn2, Mmaa, Mmp19, Mogs, Mpp3, Mpp4, Mprip, Mpst, Mrap, Mrm3, Mrpl11, Mrpl34, Mrpl36, Mrpl38, Mrpl4, Mrpl44,
Mrpl53, Mrps5, Mrps6, Msra, Mta2, Mtch1, Mterf2, Mtfp1, Mtg2, Mthfd2l, Mtmr14, Mtrfr, Mybbp1a, Myl6b, Naa10, Naa80, Nags, Naprt, Nat10, Nbeal2, Ncstn, Ndufaf3, Necap2, Neil1, Nelfa,
Nicn1, Nkapl, Nmb, Nme3, Noc2l, Nono, Npepl1, Nr2c1, Nr2c2ap, Nrbp2, Nrip2, Nsun3, Ntn3, Nudt22, Nudt9, Nup62, Odad3, Odc1, Omg, Onecut3, Opa3, OR11L1, Id3, Or4q3, Or51i2,
Or6k2, Ormdl3, Osbpl5, Oscp1, Osgin1, Oxa1l, P3h1, Pacsin2, Pagr1a, Pald1, Parl, Parp1, Parp3, Pask, Paxx, Pcbd1, Pcnx3, Pcsk5, Pcyt1a, Pcyt2, Pde4a, Pde6d, Pdgfa, Pdrg1, Pecr,
Per2, Pet100, Pex12, Pex5, Pfdn4, Pgghg, Pgls, Pgm3, Pgs1, Phldb3, Pi4k2a, Pias3, Pias4, Pigh, Pih1d2, Pinx1, Pipox, Pitpna, Pitpnb, Pknox1, Pkp2, Plekhh3, Plekhj1, Plet1, Plin2,
Plin5, Plod3, Plp2, Plscr3, Pmvk, Pnkd, Pnpla1, Polr1f, Polr2c, Polr2g, Pomc, Pomgnt1, Pp2d1, Ppan, Ppil1, Ppm1a, Ppp1r12c, Ppp1r14b, Ppp1r27, Ppp1r3b, Ppp5c, Ppp6r3, Ppt2, Pqbp1, Pradc1,
Mbp, Prickle3, Prkab1, Prkab2, Prkcsh, Proc, Prpf19, Prpf31, Prpsap1, Prss36, Psen2, Psmc3, Psmd7, Psrc1, Ptk6, Ptprf, Pxdc1, Pycr3, Qdpr, Qprt, Rab10, Rab27a, Rab6a, Rabl6, Rac1,
Rai14, Ralgps1, Raph1, Rasgrp3, Rassf7, Raver1, Rcan1, Rchy1, Rdh10, Recql5, Reep3, Relb, Retsat, Rfng, Rhbdl1, Rhou, Rida, Ring1, Ripor1, Rmp24, Rnf114, Rnf181, Rnf207, Rnh1, Rnpep,
Rnps1, Rorc, Rpp21, Rpp30, Rps27a, Rps6kl1, Rrbp1, Rtcb, Ruvbl1, S1pr1, Sac3d1, Sall2, Saraf, Sars2, Saysd1, Scaf1, Scap, Scarf1, Scly, Scrib, Scrn2, Sdc1, Sdhd, Sec14l2, Sec14l3,
Sec24a, Secisbp2, Selenoi, Selenoo, Selenov, Serpine2, Sf3a2, Sh2b1, Sh2b2, Sh2d4a, Shkbp1, Shpk, Sigirr, Sigmar1, Sipa1, Sirt2, Skic2, Slc12a8, Slc13a2, Slc16a11, Slc17a1, Slc17a3, Slc24a1, Slc25a1, Slc25a38,
Slc35d2, Slc37a1, Sat2, Slc39a13, Slc41a2, Slc52a2, Slc6a13, Slc7a11, Slco2a1, Slco2b1, Slurp1, Smarcd1, Smpd2, Snrpa, Snta1, Spart, Spns2, Spns3, Sppl2b, Srm, Srp14, Srr, Ssu72, St6galnac6, Stambpl1,
Stap2, Stard3, Stat2, Stip1, Stk4, Stk40, Stt3b, Stx8, Suclg1, Sumo2, Sync, Synj1, Syt3, Szrd1, Tacc2, Tars1, Tbc1d14, Tbc1d23, Tbc1d25, Tbccd1, Tbkbp1, Tbl3, Tcp1, Tdp2, Tecr,
Tedc2, Ten1, Tent4a, Tex264, Tfip11, Tfr2, Tgfbrap1, Tgm2, Thap4, Thoc1, Thoc3, Thpo, Timm10, Timm29, Timm44, Timm9, Tjp3, Tle2, Tle4, Tm6sf2, Tmed9, Tmem109, Tmem129, Tmem150a, Tmem151a,
Tmem165, Tmem179b, Tmem185a, Tmem200a, Tmem41b, Tmem86b, Tmie, Tmprss6, Tmt1b, Tnfaip2, Tnk2, Tnnc1, Tomm40, Tor1aip2, Tox4, Tpm1, Tpm4, Tppp3, Tram1l1, Trat1, Trh, Trim11, Trmt10b, Trmt61a, Trmu,
Trpv4, Tsacc, Tshz2, Tsku, Ttll1, Ttll3, Tuba1c, Tubb2a, Tufm, Tut1, Tysnd1, Ubiad1, Ubl7, Ublcp1, Ubqln4, Uck1, Uckl1, Uhrf1, Umps, Unc13d, Uqcrc2, Usp29, Usp39, Usp5, Vamp3,
Vegfd, Vma12, Vps53, Vrk1, Wdr24, Wdr4, Wdr47, Wdr54, Wdr6, Wdr82, Wdr90, Wfikkn1, Whr1, Wwc2, Xpnpep3, Xrcc1, Ybx1, Yipf1, Yjefn3, Zbed3, Zbtb21, Zcchc4, Zcchc9, Zfhx2, Zfp207,
Zfp276, Zfp322a, Zfp36l1, Zfp488, Zfp513, Zfp598, Zfp692, Zfp703, Zfp740, Zfp750, Zfpl1, Zmat5, Zmiz1, ZNF221, ZNF7, ZNF707, Zscan12, Zwilch

Down-regulated or lower (383):
Abhd2, Acot12, Acrv1, Acsbg1, Adam22, Adamts9, Adhfe1, Agap2, Alx1, Amt, Ankrd44, Apcdd1, Aqp3, Arhgap10, Arhgap9, Arhgef9, Asb8, Ascl4, Asic4, Aste1, B4galt3, Bcas3, Bcl11b, Bcl2, Bco2,
Bean1, Bend4, Bfar, Bhlhe41, Bicd1, Bmp2k, Bmp7, Bpifc, Bsn, Bub1, Ca12, Cacna1e, Cacng4, Cadm2, Calb1, Capza2, Cask, Cbfa2t2, Cbx3, Ccdc184, Ccdc88c, Cckar, Ccnd3, Cd33, Cdh7,
Cdk6, Cenpe, Cep112, Cep89, Chdh, Chpt1, Cimap1c, Clgn, Cntln, Cog7, Colq, Cplx2, Creg2, Crispld2, Crybb3, Cspg5, Ctcfl, Ctss, Cux2, Cyp2u1, Cyp51, Dbp, DEFB115, Dgkg, Diaph2,
Diaph3, Dido1, Dio3, Dmgdh, Dmrt3, Dnaaf11, Dnaaf2, Dnai1, Dok5, Dpp6, Dpysl2, Dst, Efcab6, Efna5, Entpd1, Entrep2, Ephx3, Erap1, Erg, Eva1a, Eya1, F13a1, Fabp5, Fam13c, Fam204a,
Fam217b, Fbll1, Fdx1, Fermt3, Fgf23, Fhip2b, Fhl3, Fmnl1, Fndc5, Foxg1, Foxn1, Frmpd3, Fyco1, Gab3, Gabrg3, Galntl6, Garin3, Gbx2, Gdf11, Ggta1, Gigyf1, Glis3, Glra2, Gnaz, Golga7b,
Gp1ba, Gpcpd1, Gpr52, Grap2, Grem2, Grin2a, Grm1, Grm5, H1f6, Hddc3, Hebp2, Herc6, Hivep2, Hoxb4, Hoxd11, Hpcal4, Hpgd, Hpse2, Iars1, Igf2bp3, Iglon5, Igsf9b, Il23a, Intu, Irgc,
Islr2, Itga8, Jaml, Jkamp, Kcnab2, Kcnh8, Kcnip1, KIAA1755, Kif20b, Kif2b, Klf10, Klf11, Klf13, Klhdc9, Klhl11, Klhl40, Klkb1, Mafa, Kmt2d, Krt73, Lama1, Lars2, Lect2, Lgi2, Lifr,
Lipe, Lmtk3, Lratd1, Lrguk, Lrp4, Lrp8, Lrtm1, Lsmem1, Lzts1, Lzts3, Man2c1, Map1a, Map1b, Mapk10, Mapkap1, Marf1, Mc1r, Mc5r, Mrc1, Mrc2, Mro, Mrpl43, Mtcl3, Mtx3, Muc2,
Mycbp2, Myf5, Myh1, Myo3a, Naa35, Nagk, Narf, Nav3, Ncs1, Neb, Nfia, Nkx2-1, Nod2, Arc, Nos1, Notch3, Nppc, Nr1d2, Nts, Ntsr1, Ogdhl, Ogfrl1, Or4k5, Or51f1, Osbpl3,
P2rx1, Pabpc4l, Paip1, Pappa2, Pax8, Pcdhga11, Pcnx2, Pde11a, Pdia2, Pdpn, Pecam1, Phyh, Piwil1, Pkd1l3, Pkhd1l1, Plau, Plxna4, Pnma8b, Polg, Polr2b, Pou3f3, Ppm1h, Ppp1r3g, Ppp1r8, Ppp6r2,
Prdm16, Prdm8, Prim2, Prrg3, Prss56, Cap1, Prune2, Psma7, Ptn, Ptpn18, Qpct, Rab6b, Rab7b, Rad18, Rassf3, Rb1cc1, Rbm45, Rbp3, Rcl1, Rgn, Rgs7bp, Rimbp2, Ripor2, Rnase4, Rnaseh1,
Rnf112, Rnf157, Rpgrip1, Rpl11, Rsrp1, Rtl1, S100b, Sall3, Samtor, Scarb2, Scin, Scn2a, Scn4b, Scrt2, Sdr39u1, Sec61a1, Sgo1, Sik1, Slc16a10, Slc1a2, Slc22a13, Slc24a3, Slc27a2, Slc39a2, Slc39a5,
Slc40a1, Slc5a8, Slc6a1, Slc6a20b, Slco5a1, Smim33, Snap91, Snx12, Snx30, Sorcs3, Spata22, Spink1, Spock2, Srsf4, Ssbp2, Ssh2, Stimate, Stox2, Stub1, Stx1b, Sv2b, Syndig1l, Syt1, Syt11, Syt7,
Sytl4, Tacc1, Tacr1, Tceanc2, Tdrd1, Tekt4, Tex30, Tex50, Tfap2a, Tgfbi, Tmc1, Tmem132d, Tmem151b, Tmem178b, Tmem217, Tmem269, Tmem69, Tmem87a, Tmsb4x, Tnfrsf14, Tnfrsf18, Tnn, Togaram2, Tpo, Traf3ip3,
Tram2, Trarg1, Trim33, Trim55, Trim9, Trpc7, Tspan18, Tspan7, Ttc22, Ttc33, Tub, Tug1, Tut4, Txnl4b, Unkl, Usp19, Usp26, Usp53, Uts2b, Vamp4, Vdr, Vsx1, Vwa2, Vwf, Wdr72,
Wfdc12, Zbtb10, Zbtb38, Zbtb44, Zfp37, Zfp526, ZNF184, Znrf3

Study: GSE155695, GSE155696
